Set: MAMSTR
Species: Homo sapiens
Database: Harmonizome dataset LINCS L1000 CMAP CRISPR Knockout Consensus Signatures
Description: MEF2 activating motif and SAP domain containing transcriptional regulator.  (NCBI Entrez Gene Database, 284358)
Link: https://ncbi.nlm.nih.gov/gene/284358
Set type: gene perturbation
Association: gene-gene associations by differential expression of gene A following perturbation of gene B
Measurement: gene expression by L1000 assay

Increased expression (250):
S100A2, FN1, SELENOP, SPRED2, RARRES1, ITM2A, CXCL13, FABP7, CXCL10, EIF1AY, SERPINF1, FABP5, WDR7, PCLAF, CXCL9, CHEK2, SELENOT, ALDH7A1, PSMD10, BAG2, GGH, KDM5D, GNAS, NUSAP1, CD14,
KRT19, TSPAN6, KRT14, PTN, REEP5, GLUL, CSTA, SELENOF, KRT6A, THAP12, KRT7, CXADR, KRT5, CYB5A, LXN, DCTN6, CXCL5, YBX3, CKS2, UAP1, CD9, COL4A6, CP, TXNL1, DSP,
CD59, S100A10, SERPINA3, HMGB2, TPRKB, CD163, GCLM, GTF2A2, NCK1, CHPT1, FRS2, PEG3, PSMA3, ADORA2B, CHI3L2, MEX3C, HP, RBX1, ARHGEF6, MBL2, PTS, ATP5F1C, HSD11B1, TGFBI, AP5M1,
ANOS1, COMMD3, HIPK3, RHOA, RBM3, EMP1, POLE2, ID3, SNRPG, CHIC2, DEPP1, IGFBP1, SLC39A6, COMMD10, ARL6IP5, SCAMP1, CDKN3, CCL19, KRT13, AP1S2, TMEM14A, SKP1, CSRP3, IMPA1, SYNM,
AKR1C2, ANXA1, PDE4D, SERPINB1, PCNA, TGFB3, HNMT, MOB4, PLS1, DCK, ASPH, CD99, ELOVL5, IPO5, VRK1, TMEM267, EGR2, STK17A, MGAT2, UBE2A, CCND2, MRPL13, SSR3, IFNGR1, TAF9B,
CLIC4, TSPAN13, CNN3, KYNU, PITX1, PRDX1, TMED10, MED21, C1D, RCHY1, CNPY3, SLC2A3, PFDN4, SPTSSA, HLA-DQA1, RSL24D1, SYNGR3, NR4A2, ID2, GATA6, CD52, KRT15, CXCL11, PRKCB, GMFB,
ZNF22, DTNA, IRS1, CNTNAP2, METTL5, TMEM126B, CTSZ, FBXO3, TAF9, HSPA14, BTG3, USP9Y, GBP2, DNAJB9, SLC35G2, IL18, DIMT1, CDC123, TMEM70, ADAM28, C3, CRYZ, CXCL8, MAN2A1, CDO1,
PRPS1, LBH, KRT17, SGPP1, GZMA, ARPC5, LIF, APOC1, TM4SF1, MRPL48, CST1, RPA3, TNC, CYP26B1, MARCHF1, GZMK, XPO7, CD8A, PRNP, IFT25, ARHGDIB, TUBB2A, E2F5, YME1L1, TBC1D9B,
KRT10, PTTG1, HMGB3, ELOC, SLC30A1, PJA2, CGRRF1, STAM, SH3BGRL, MRPS30, PLAT, MS4A6A, TMEM230, MMP9, SSX1, MIR22HG, ADGRG2, SCRG1, LMBRD1, NXT2, TSPAN31, ZNF226, GTF2B, SLC16A1, POLR2K,
GPATCH8, RGCC, MRPL42, KHDRBS3, STEAP1, TMEM100, POLI, KDSR, HS3ST1, YTHDC2, CD2, AUH, CKAP2, DMAC2L, MGP, MAOA, GCLC, UBE2E1, IDI1, CHMP2B, DRC9, ACTG2, PPA2, HSPA13, SERPINB3

Decreased expression (250):
MGLL DNAJA3 CXCL12 LCN2 PDZK1IP1 CXCL14 BRCA1 HBB PRPF4 CRISP3 KAZN DKK3 PLXNB2 PDXDC1 SNCA ALDOB MDK GPI SPOCK1 AZGP1 RRAGD SDC1 NFATC3 MYH10 TLE4
ATP2A3 MYBL2 S100A12 GALNT6 AKR7A3 TFF1 ARNT2 SCUBE2 GMPR C14orf132 HIP1R CRYM PALM RNF187 CLIC3 QPRT C1orf115 RPS6KA2 IDH2 ARG1 CLIP2 PRSS8 CELSR2 BLNK MT1E
TARP TUFM MGRN1 DPP4 GUSB LAMP1 ECM1 CASP10 CLDN3 CA2 VNN1 SORBS3 EEF1A2 PCSK1N DGKZ MME ACSL1 LONP1 ABCC1 SFRP1 MVP GBA1LP MSMB CTBP2 ADGRE5
FGFR2 AOC1 GSTP1 NIBAN1 EPS8L1 AURKB HBD LAMP5 KIF2C H1-10 SEZ6L2 DAXX MT1HL1 HOXC6 AP2A2 FARP1 CLIC5 PF4 TGFB1 ISYNA1 BSCL2 DHCR24 PRUNE2 RABEP2 PDE2A
TTC39A DEFA4 CLDN10 NID1 C2CD2 CLC FSD1 MT1G ACADVL P3H2 ATP6V0D1 ADAT1 MT1H PRKACB TICAM1 PUF60 FKBP4 FOXM1 MT1F EIF5A XYLT1 HEPH ARHGEF4 ANK2 TUFT1
PIEZO1 POGLUT2 TRPV2 TMEM268 PCOLCE SHC1 NOTCH1 SPAG5 SPINT1 WNT5A DLX2 BSPRY PLK1 VARS1 PLEKHM1 LRCH4 FBP1 ATP5F1D HERC5 SCRIB MFAP2 PSMC5 ADIRF CALB1 XPO6
PIP5K1B GBA3 MMP3 PLA2G4A ELAC2 CALML5 STAT3 MEPCE SLC6A8 VWF EEIG1 GRB7 PPIF CLCN7 SUPT5H KANK1 MDH2 PPP1R3C CYFIP2 HDLBP BCKDK CRELD2 BCR UBN1 GUCY1A1
PIK3C2B CIZ1 GRAMD1C AQP3 SCGB2A1 INTS1 HMGA1 IRF7 PHKG2 MX2 GPNMB MSRB1 NTRK2 PSAT1 CEACAM5 PTH1R SEC14L1 PXMP2 SMARCD2 HSPA2 CRISPLD2 LYPD1 THAP4 WIPI1 CYB5R1
SPARC HSPH1 FAM171A1 PDLIM2 SLC7A1 ZNF768 SLC25A1 MMP2 ECHS1 FMO1 AGTR1 ARHGAP29 SASH1 OGDHL OPLAH RNASE1 CDH16 COL18A1 EMX2 ELAPOR1 SARS1 AKR7A2 ECPAS GAREM1 NAA60
LSG1 SORBS2 KLK8 HSF1 PBX3 CRIP2 RNF144A POLR2I UBAP2 ERBB2 BCL2L1 NELFB SH3GL1 PSMD2 STAP2 DAB2 EML1 PAQR4 CTSA DNM1 TNIP1 COLEC11 BGN EHD2 NADK
